Organism: Homo sapiens
Source: Harmonizome dataset NIBR DRUG-seq U2OS MoA Box Gene Expression Profiles
Set type: drug perturbation
Association: gene-drug perturbation associations by differential expression of gene following drug perturbation
Measurement: gene expression by RNA-seq

Increased expression (14):
NT5DC2 NONO CCT7 MORF4L2 ANGPTL6 SETBP1 FADS2 HSPB1 WBP1 KDM4D OLFML3 MVD PRAF2 SF3B6

Decreased expression (7):
ZNF672, RNASEH2C, COA4, JPT1, CCNQ, TGFBI, TBL2

Gene set: AD-52-UZ45_1uM
Dose=1uM, Chemokine CCR2 (MCP-1 Receptor) Antagonists;Chemokine CCR5 Antagonists targeting CCR5, CCR2 (Novartis)
